# imipramine-1685

Organism: Homo sapiens
Source: Harmonizome dataset CMAP Signatures of Differentially Expressed Genes for Small Molecules
Set type: small molecule perturbation
Association: gene-small molecule associations by differential expression of gene following small molecule perturbation
Measurement: gene expression by microarray

Increased expression (98):
AAGAB NCALD ATAD5 OSGIN1 ZFTRAF1 CYP2B7P BAIAP2 INO80D SNAI2 GOSR2 PLK4 CEP104 USB1 TSC22D4 ZFPL1 ITGA3 KCNAB2 TADA2A ITPR1 METTL16 JADE1 EPHB4 SEC14L1 FBXO11 EGFL7
VPS13D CDKN2A CYP24A1 KIZ ETV5 FOXN3 GM2A APC COMMD4 MUC5AC FOXO1 TAFAZZIN NAB2 FNDC3B N4BP1 CD83 GPR27 FADS3 CPNE7 ARAP1 EXOC7 CUEDC1 LINC00115 C19orf73 MTA2
NCOA2 SLC22A17 NKX3-1 AP2A2 GAS6 PIGL RANBP3 ARHGDIG CDC14B FGFR2 HPSE CHST7 FCF1 ATG4B PPFIBP1 FOSL1 GDPD5 FBXL7 FURIN ITSN1 RAD54L2 PDLIM7 QPCTL VASH2 MDM2
NR4A1 KDM4C COPZ2 JPT2 FBXL15 TWF1 SFXN3 ATM TFPI RBM3 DCTN1 TMEM53 NDE1 TPR LRRC61 FBXO31 HLCS SNCG AIF1 CTDSPL TCF7L2 PRKAA1 STK16

Decreased expression (100):
- SNHG20 (small nucleolar RNA host gene 20)
- FAAH (fatty acid amide hydrolase)
- ACTR8 (actin related protein 8)
- MRNIP (MRN complex interacting protein)
- RAB11FIP1 (RAB11 family interacting protein 1)
- LRRC37A2 (leucine rich repeat containing 37 member A2)
- SLC68A1 (solute carrier family 68 member 1)
- LAMB3 (laminin subunit beta 3)
- STIMATE (STIM activating enhancer)
- UBE2O (ubiquitin conjugating enzyme E2 O)
- METTL2B (methyltransferase 2B, tRNA N3-cytidine)
- OLFML3 (olfactomedin like 3)
- OR7E156P (olfactory receptor family 7 subfamily E member 156 pseudogene)
- NPIPB15 (nuclear pore complex interacting protein family member B15)
- PCSK7 (proprotein convertase subtilisin/kexin type 7)
- MECR (mitochondrial trans-2-enoyl-CoA reductase)
- TMEM254 (transmembrane protein 254)
- H2AC11 (H2A clustered histone 11)
- SMPD2 (sphingomyelin phosphodiesterase 2)
- PRR15L (proline rich 15 like)
- PTK6 (protein tyrosine kinase 6)
- QTRT1 (queuine tRNA-ribosyltransferase catalytic subunit 1)
- RIGI (RNA sensor RIG-I)
- ACTN4 (actinin alpha 4)
- ACVR2B (activin A receptor type 2B)
- TEAD3 (TEA domain transcription factor 3)
- FIP1L1 (factor interacting with PAPOLA and CPSF1)
- JUNB (JunB proto-oncogene, AP-1 transcription factor subunit)
- ANKS1A (ankyrin repeat and sterile alpha motif domain containing 1A)
- P2RY6 (pyrimidinergic receptor P2Y6)
- SAMHD1 (SAM and HD domain containing deoxynucleoside triphosphate triphosphohydrolase 1)
- LOC730101 (uncharacterized LOC730101)
- IP6K1 (inositol hexakisphosphate kinase 1)
- PCDHB3 (protocadherin beta 3)
- NPFFR1 (neuropeptide FF receptor 1)
- SUZ12P1 (SUZ12 pseudogene 1)
- PHACTR4 (phosphatase and actin regulator 4)
- SH2D4A (SH2 domain containing 4A)
- BAHD1 (bromo adjacent homology domain containing 1)
- CHKB (choline kinase beta)
- NMU (neuromedin U)
- CHAC1 (ChaC glutathione specific gamma-glutamylcyclotransferase 1)
- PLA2G10 (phospholipase A2 group X)
- GTF2F2 (general transcription factor IIF subunit 2)
- PILRB (paired immunoglobin like type 2 receptor beta)
- MB (myoglobin)
- TINF2 (TERF1 interacting nuclear factor 2)
- FLCN (folliculin)
- ZC3H12A (zinc finger CCCH-type containing 12A)
- CDH3 (cadherin 3)
- MYL5 (myosin light chain 5)
- ZCWPW1 (zinc finger CW-type and PWWP domain containing 1)
- FLJ22184
- DYNC2H1 (dynein cytoplasmic 2 heavy chain 1)
- CAMTA2 (calmodulin binding transcription activator 2)
- MINDY1 (MINDY lysine 48 deubiquitinase 1)
- TNKS2 (tankyrase 2)
- RAB3A (RAB3A, member RAS oncogene family)
- ARHGAP10 (Rho GTPase activating protein 10)
- CHMP6 (charged multivesicular body protein 6)
- IPPK (inositol-pentakisphosphate 2-kinase)
- HIRA (histone cell cycle regulator)
- RFTN1 (raftlin, lipid raft linker 1)
- CNKSR1 (connector enhancer of kinase suppressor of Ras 1)
- SLC26A2 (solute carrier family 26 member 2)
- DOCK1 (dedicator of cytokinesis 1)
- ERCC5 (ERCC excision repair 5, endonuclease)
- ARMC6 (armadillo repeat containing 6)
- RASA2 (RAS p21 protein activator 2)
- PPP1R3C (protein phosphatase 1 regulatory subunit 3C)
- ZMYM3 (zinc finger MYM-type containing 3)
- SOX12 (SRY-box transcription factor 12)
- ZNF212 (zinc finger protein 212)
- MMACHC (metabolism of cobalamin associated C)
- SNAPC2 (small nuclear RNA activating complex polypeptide 2)
- LCP1 (lymphocyte cytosolic protein 1)
- ASPHD1 (aspartate beta-hydroxylase domain containing 1)
- STAG3L1 (STAG3 cohesin complex component like 1 (pseudogene))
- ARRB1 (arrestin beta 1)
- SIRAL2 (SIR2 antiphage like 2)
- RPAP1 (RNA polymerase II associated protein 1)
- IRF2BP1 (interferon regulatory factor 2 binding protein 1)
- CYP2J2 (cytochrome P450 family 2 subfamily J member 2)
- GUSBP3 (GUSB pseudogene 3)
- CEP72 (centrosomal protein 72)
- ADRA2C (adrenoceptor alpha 2C)
- DEAF1 (DEAF1 transcription factor)
- DSCAM (DS cell adhesion molecule)
- S100A4 (S100 calcium binding protein A4)
- KLC2 (kinesin light chain 2)
- DAPP1 (dual adaptor of phosphotyrosine and 3-phosphoinositides 1)
- SLC16A6 (solute carrier family 16 member 6)
- MBTPS2 (membrane bound transcription factor peptidase, site 2)
- ZDHHC4 (zDHHC palmitoyltransferase 4)
- ZNF408 (zinc finger protein 408)
- STEEP1 (STING1 ER exit protein 1)
- PTPRU (protein tyrosine phosphatase receptor type U)
- MAMLD1 (mastermind like domain containing 1)
- CCNO (cyclin O)
- TBL3 (transducin beta like 3)
